UCK1
Homo sapiens, CM4AI KOLF21J CRISPRi Gene Perturbation Atlas, Harmonizome

Up-regulated genes (307):
OR2J2, NACA2, KCTD6, SLC22A7, CHCT1, PRSS51, SLC36A2, TCAF2, PSG7, LRRC74B, CIRBP, SIX2, HES3, PCDHB7, MYOCOS, TPPP2, OVOL3, DAPK3, COLEC10, ATP5MJ, AGMO, ENDOU, GFI1B, CASP6, FCMR,
ROPN1L, SCN2B, IL1R1, KCNK5, ADAD2, UBQLNL, RPS28, SNX29, SAG, OR1F1, PHPT1, RPL7L1, TSG101, UGT2B17, DEFB109B, FMO2, CSAG3, ERMN, NARS1, P2RX7, APOC4, TM4SF1, TRIM73, LCN9, RAB41,
CLEC7A, CCDC28B, ZFAND3, PADI3, MEN1, INA, NPIPB8, DQX1, MARCOL, SERTM1, IYD, ZNF580, RPL34, RRAD, ASB5, MRPL3, NUFIP1, P2RY6, COX7A2L, SLC35E2B, SUPT20HL1, SNX14, TMPPE, TMOD4, SPDYE11,
MAEL, RBBP8, CCDC154, MYOM1, SEPTIN2, SMPD1, SBSN, CETP, VN1R1, SETD2, C4orf17, GPR37L1, FBP2, MEPE, LRRN4CL, NPIPB7, PRR35, SLC35G5, MSLN, CNTFR, CCDC163, MCEMP1, GULP1, LMAN1L, CHAC2,
ST18, PRR22, PTCD3, AQP8, CFAP97D1, ARHGAP30, FABP12, OOSP3, LANCL3, AOC1, SLCO1B3, PDE7B, CFB, SIDT1, STRC, CIMIP2B, TMC2, TEX13C, SPDYE8, ANKRD13D, TMEM181, NPPC, CHADL, EIF3K, PCDHGB1,
DUXB, SMIM38, GTF2A1L, ELF2, PTGS2, FURIN, SPRR2F, ASIC3, TACR2, MAGEB1, CREB3, IL21R, BSX, XCL1, SMARCAL1, SKIC3, MBD3L3, CCDC198, ANGPTL7, PREX1, CHIA, AMH, TSPYL6, CEACAM16, GABRR3,
RIC1, BCL9L, TRPV6, SCRT1, MYZAP, GABRD, AMZ1, ZNF180, CRHBP, LMNTD1, ST3GAL3, HMGN3, GREM1, BTNL8, FAM234B, NLRC4, ZNF184, CLCN1, ALOXE3, SIGIRR, PRKD2, AQR, GRXCR2, PDILT, OTOF,
VDAC3, OR2A1, SLC16A8, SLC6A3, SERPINB5, SRGAP3, ZNF534, RPS27, NKX3-1, DMAC2L, XKRX, PNMA6F, ADH1A, ZIC1, PPP1CB, FGF10, KANK3, TSPAN16, ELAPOR2, C11orf96, MUC17, GLDN, SLC2A8, ANXA2R, B4GALNT2,
TCF21, PON1, RNF39, RGPD3, CHD3, SPINK6, ITGA8, ZNF23, RAMP3, SPINK14, CHGB, HS3ST6, DCAF12L2, PHC2, TSSK4, GPR75, B3GNT9, FBXO40, YY2, NANOS3, THEM5, CLDND1, ATXN7L3, IL17RC, UNC93A,
TTC16, TFEC, GRIN1, LARGE2, CACNG8, C5AR2, EXOC1L, IER5L, LMOD3, CASQ2, PTPN4, CFAP47, VEPH1, NAT14, ZNF761, ZAN, TNC, CCL3L3, RNF213, TBC1D28, DDN, PGR, WDR97, NHSL1, CIBAR2,
ZNF391, LAD1, ZIC2, SEPHS2, SLC26A1, C2CD4D, GPR150, LST1, SPATA9, HRH3, CLDN18, FCRLB, KCNF1, TNFRSF19, SLAMF1, ZBTB37, ARGFX, EGR3, GBX1, CD209, FAM181B, ROS1, PCDHA11, RBMXL3, PELO,
MGAT4D, SLC7A13, BAG1, ALDH2, GH2, SLC35C1, BMP6, TMEM82, B3GNT3, EBLN1, OXGR1, NRAP, RIMBP2, GBP4, FNDC1, CSH2, AZGP1, OR10A6, OVCH2, TM9SF2, ABCA9, ASPA, RGL1, ERP44, ZNF345,
ARSH, CPA2, NKAIN2, FER1L6, CIDEA, SS18L2, CTF1
